# CPC005 VCAP 24H-manumycin a-10.0

Organism: Homo sapiens
Source: Enrichr library LINCS L1000 Chem Pert
Set type: genes differentially expressed after treatment with a drug or compound
Resource: https://clue.io/

Up-regulated or higher (79):
- PACRG (parkin coregulated)
- RGS2 (regulator of G protein signaling 2)
- BNC2 (basonuclin zinc finger protein 2)
- PTK2B (protein tyrosine kinase 2 beta)
- BIN3 (bridging integrator 3)
- CEP170 (centrosomal protein 170)
- EP300 (EP300 lysine acetyltransferase)
- AKAP9 (A-kinase anchoring protein 9)
- CA5BP1 (carbonic anhydrase 5B pseudogene 1)
- MBNL2 (muscleblind like splicing regulator 2)
- ERG (ETS transcription factor ERG)
- CEP97 (centrosomal protein 97)
- NOC2L (NOC2 like nucleolar associated transcriptional repressor)
- SOCS2 (suppressor of cytokine signaling 2)
- TCF12 (transcription factor 12)
- AKT1 (AKT serine/threonine kinase 1)
- ANKRA2 (ankyrin repeat family A member 2)
- RABL6 (RAB, member RAS oncogene family like 6)
- EPOR (erythropoietin receptor)
- KCND3 (potassium voltage-gated channel subfamily D member 3)
- ST6GALNAC2 (ST6 N-acetylgalactosaminide alpha-2,6-sialyltransferase 2)
- ICAM2 (intercellular adhesion molecule 2)
- SYNGR3 (synaptogyrin 3)
- ANP32A (acidic nuclear phosphoprotein 32 family member A)
- ERGIC3 (ERGIC and golgi 3)
- ATP6V0E1 (ATPase H+ transporting V0 subunit e1)
- ADCK2 (aarF domain containing kinase 2)
- STK10 (serine/threonine kinase 10)
- TMEM267 (transmembrane protein 267)
- ARIH1 (ariadne RBR E3 ubiquitin protein ligase 1)
- TEX41 (testis expressed 41)
- SPACA9 (sperm acrosome associated 9)
- ARIH2 (ariadne RBR E3 ubiquitin protein ligase 2)
- AASS (aminoadipate-semialdehyde synthase)
- FN1 (fibronectin 1)
- BTN3A3 (butyrophilin subfamily 3 member A3)
- ATAD2 (ATPase family AAA domain containing 2)
- RPAP1 (RNA polymerase II associated protein 1)
- ERLIN1 (ER lipid raft associated 1)
- GAPDH (glyceraldehyde-3-phosphate dehydrogenase)
- APBA1 (amyloid beta precursor protein binding family A member 1)
- CDKN2D (cyclin dependent kinase inhibitor 2D)
- BLCAP (BLCAP apoptosis inducing factor)
- HCG4B (HLA complex group 4B)
- LYRM1 (LYR motif containing 1)
- CXCL5 (C-X-C motif chemokine ligand 5)
- NPAS1 (neuronal PAS domain protein 1)
- HIP1R (huntingtin interacting protein 1 related)
- CEBPD (CCAAT enhancer binding protein delta)
- FOSL1 (FOS like 1, AP-1 transcription factor subunit)
- LOXL1 (lysyl oxidase like 1)
- ANKRD12 (ankyrin repeat domain 12)
- METTL4 (methyltransferase 4, N6-adenosine)
- CLEC4A (C-type lectin domain family 4 member A)
- CLN3 (CLN3 lysosomal/endosomal transmembrane protein, battenin)
- CD81 (CD81 molecule)
- CCR3 (C-C motif chemokine receptor 3)
- EDEM3 (ER degradation enhancing alpha-mannosidase like protein 3)
- HSPH1 (heat shock protein family H (Hsp110) member 1)
- FAS (Fas cell surface death receptor)
- TP53 (tumor protein p53)
- H2AC11 (H2A clustered histone 11)
- AGRN (agrin)
- HOXD9 (homeobox D9)
- LOC100170939
- CASKIN2 (CASK interacting protein 2)
- CHRM5 (cholinergic receptor muscarinic 5)
- FKBP1A (FKBP prolyl isomerase 1A)
- CLEC16A (C-type lectin domain containing 16A)
- DTL (denticleless E3 ubiquitin protein ligase adapter)
- GTF2E2 (general transcription factor IIE subunit 2)
- PKP3 (plakophilin 3)
- EVC (EvC ciliary complex subunit 1)
- ETV2 (ETS variant transcription factor 2)
- POLD4 (DNA polymerase delta 4, accessory subunit)
- CCNA2 (cyclin A2)
- CANT1 (calcium activated nucleotidase 1)
- COL19A1 (collagen type XIX alpha 1 chain)
- DMWD (DM1 locus, WD repeat containing)

Down-regulated or lower (38):
- ACO2 (aconitase 2)
- ADGRA2 (adhesion G protein-coupled receptor A2)
- AGGF1 (angiogenic factor with G-patch and FHA domains 1)
- ALDH4A1 (aldehyde dehydrogenase 4 family member A1)
- AP2S1 (adaptor related protein complex 2 subunit sigma 1)
- AQP1 (aquaporin 1 (Colton blood group))
- ARF1 (ARF GTPase 1)
- ARL1 (ARF like GTPase 1)
- CHMP6 (charged multivesicular body protein 6)
- CHST3 (carbohydrate sulfotransferase 3)
- CNOT4 (CCR4-NOT transcription complex subunit 4)
- COBLL1 (cordon-bleu WH2 repeat protein like 1)
- CPNE6 (copine 6)
- CYP2C9 (cytochrome P450 family 2 subfamily C member 9)
- CYP2D6 (cytochrome P450 family 2 subfamily D member 6 (gene/pseudogene))
- DNAJC9 (DnaJ heat shock protein family (Hsp40) member C9)
- DOCK9 (dedicator of cytokinesis 9)
- DUSP3 (dual specificity phosphatase 3)
- EED (embryonic ectoderm development)
- FOLH1 (folate hydrolase 1)
- GK (glycerol kinase)
- GPR161 (G protein-coupled receptor 161)
- GUCY1A2 (guanylate cyclase 1 soluble subunit alpha 2)
- IRF5 (interferon regulatory factor 5)
- KRT31 (keratin 31)
- LINC00652 (long independently transcribed non-coding RNA 652)
- MYL9 (myosin light chain 9)
- NRG1 (neuregulin 1)
- PIP4K2B (phosphatidylinositol-5-phosphate 4-kinase type 2 beta)
- PRKACA (protein kinase cAMP-activated catalytic subunit alpha)
- RRP8 (ribosomal RNA processing 8)
- SMNDC1 (survival motor neuron domain containing 1)
- SNCA (synuclein alpha)
- TGFBR2 (transforming growth factor beta receptor 2)
- YRDC (yrdC N6-threonylcarbamoyltransferase domain containing)
- ZMYM2 (zinc finger MYM-type containing 2)
- ZNF862 (zinc finger protein 862)
- ZNF91 (zinc finger protein 91)
